# Stimulate Ischemic Zeb2-Dependent Manner GSE151638 1

Organism: Mus musculus
Source: Enrichr library RNAseq Automatic GEO Signatures Mouse
Set type: genes differentially expressed between conditions of a GEO RNA-seq study

Up-regulated or higher (250):
Gm6644, Rufy4, Zfp599, Plscr5, Lratd1, Sapcd2, Acox2, Inka2, Cacna2d2, Eps8l2, Qsox2, Zfp109, Gm17828, Slc9a7, Rtn4r, Gm3164, P2ry14, Traf4, Gm3468, Wdr83, Rimkla, Nos1, Gm7162, Gm28042, Gm10406,
Brinp1, Rfx5, Gm13574, Trim7, Gm10643, Gm21663, Rph3a, Emp2, Gm4787, Slc19a2, Rasl10a, Tango6, Gm2011, Cbr2, Rnf144b, Grhl2, Sh2d4a, Mt3, Gm9755, Hemk1, Impg1, Urah, Lingo3, Ca8, Tbcc,
Gm13608, Akr1c14, Tmem35a, Trim11, Opn1sw, Tmem150c, Epor, Tdrp, Krt222, Nrbp2, Sv2a, Gm15429, Gm9903, Gm8210, Unc13c, Anxa13, Jmjd8, Adcy8, Erich3, Acrbp, Rarb, Lamtor4, Rint1, Tnni3k, Anapc13,
Mamdc4, Ccdc78, Gm4045, Mapk10, Sycp2, Nipal2, Glb1l2, Dmbx1, Ide, Igf2, Or5au1, Tpm2, Ccdc24, Gm14393, Cyb5b, Tfcp2l1, Mrpl14, Clstn2, Plbd1, Mdga2, Idi1-ps1, Capn3, Tgfbr3l, Tnni2, Gm13841,
Cfap97d2, BC002163, Mri1, Trub1, Zfp30, Phpt1, Sh3rf2, Folr2, Mnmip1, Ptprt, Tmem81, Slc46a2, GM9985, Adam1b, Slc26a10, Skida1, Asap3, Gnb3, Acot1, Kcnj5, Ppat, 2310030G06Rik, Nqo1, Arhgap33, Aimp2,
Gm21680, Snx30, Cers4, Slc9a3, Gal3st2b, Gm42878, Prr29, Gm826, Cdk2ap1rt, Mrap2, Ky, Plekha8, Il17f, Ntf3, Zfp949, Rbm4, Pmm2, Nova1, Casq1, Gm20775, Mal, Emilin2, St8sia1, Clpx, AC149090.1,
Rgs7bp, Gzmm, Gm14308, Msra, Gm14212, Gm15550, Cspg5, Hlf, Fv1, RP23-355I5.3, Lmln, Tet1, Tigd5, Gm10220, Gm3055, Rasef, CT868723.1, Tomt, Cit, Aldh1l1, Crhr2, Rhpn2, Ppp1ccb, Yrdc, Gfra3,
Mybpc2, Scube2, Tbc1d24, Pla2g2d, Ntmt2, Klra9, Gpt2, Ptgdr, Lurap1l, Vil1, RP23-220F20.2, Ttc41, Apeh, Vsig4, Gm10709, Aox1, Zic1, Cpox, Zfp3, Tspyl5, Per3, Adarb2, Sema5b, Serpina9, Trim52,
Dnd1, Cracr2a, Atp8a2, Sms-ps, Prokr1, Gm6736, Ripk4, Nudt7, Prrt2, Lrp4, Eid3, Gipc2, Zp2, Lrrc4c, Kxd1, Gm4734, Ehhadh, Cdcp1, Gm12346, Kcna4, Fndc9, Spata31g1, Klhdc7a, Hyal1, C6,
Kctd1, Esrp2, Unc5d, Polq, Retnla, 1700001J11Rik, Meig1, Gm14542, As3mt, Cacng6, Egf, Epn3, Dusp10, Kcnq2, Krt8, Ube3d, Gm21981, Fam177a2, Tshb, Tnfsf10, Pdcd5-ps, Nherf4, Lepr, Gm11868, Gm17137

Down-regulated or lower (250):
Themis, Ryr3, Pcdhb10, Ssbp4, Jund, Nlrp5-ps, Btg3, Bmpr1b, Lrrc2, Ccdc149, Treml2, Csf2ra, Irf2bp2, Tmem200a, Rplp1, Gm5931, Bmp8b, Rab32, Gm9625, Parvg, Gm21596, Gm15280, RP23-389K5.5, Adap1, Rasgef1b,
Tmem138, Shisa3, Bean1, Trnp1, Creb3l2, Maff, P2ry6, Insyn1, Rpl10-ps3, Pira1, Evl, Igf1r, Srebf2, 5330438D12Rik, Serpina3g, Chchd2l2, Cilp, H3c14, Zscan18, H3c13, Ccn2, Unc119b, Serpine1, Ugt1a6b, Ston2,
Gm10145, Arsi, Ugt1a6a, Rps6ka3, Ednra, Tanc2, Rps15a-ps7, Gm10382, Nr4a3, Glb1, Birc3, Slc37a2, Abhd15, Gm14584, Clec4e, Mrpl48-ps, Zswim6, Junb, Smim3, Nfkbia, Bmal1, H4c17, Rhobtb3, Gm6969, Tnfsfm13,
Picalm, Kctd15, Manea, Calhm2, Abhd14a, Fgl2, Gm5617, F2rl1, Twf2, Ncf4, Tmem260, H4c8, Proca1, Tshz3, 1110032F04Rik, Tubb2b, Fkbp5, Tmem131, Ubqln2, Adprh, Gm6517, Tbc1d12, Igsf3, Ocrl, Ccdc88b,
Ifi206, Txnip, Ppfibp1, Zxdb, Nppa, Ccdc6, Elob, Eif2ak3, Gm9726, Akip1, Extl3, Tasp1, Syne3, Asb3, Ell2, Clec4d, Myl1, Dmtn, GM20721, Gcnt1, Gimap3, Arap1, Gm8741, H2ac20, Zbtb21,
Npas2, H2bc12, Prrt1, H1f4, Abhd2, Gspt2, Prkg1, Mrtfa, Ddit4, Castor2, Nol9, Smad7, Dlgap4, Nexn, Ifih1, Tm7sf2, Ccdc122, Hspa1b, Pnrc1, Eif4ebp3, Ephb6, Rgs4, Gm13378, Rhbdl2, Selenbp2,
Cfap69, Hal, Pafah1b3, Foxs1, Kif26b, Gm9913, Gm6345, Cbr3, Lsm7, Gm10177, Zfp1010, Robo2, Gmip, Slfn8, Ackr4, Mboat2, Plekhm1, Tubb2a, Trim46, Tasl2, Slc45a3, Vmn1r-ps128, Gm7497, Rplp2, Klf10,
Med17, Dclk3, Vill, Parp12, Fau, Cplx2, Gm7666, Cst3, Tcf7l1, Ubald2, Zfp963, Zfp458, Ski, Map3k6, H4c3, C1qtnf3, Rab3d, Gm8108, BC053393, Mmp24, Nmral1, Rpl36, Csk, Dpm3, Irf2bpl,
Ftl1-ps1, Rgs1, Klhl36, H4c4, Plcg2, 2310022B05Rik, GM10721, Slc38a12, Bmyc, Ppp2r1b, Zbtb9, Klf11, Potefam3b, Grik5, Tmem164, Mctp1, Samd9l, Cxcr4, Taf9, Jpt2, Shank1, Gadd45b, Cited2, Galnt2, H2-T23,
Rpl29, Gpr82, Gm11627, Tgtp1, Iqgap2, Gvin2, Fam117b, Gdf15, Usp18, Fam171a1, CN725425, Nxpe3, Cdkn2b, Rnf24, Nlrp12, Gins1, Rnls, Trim34b, Plscr2, Pdlim7, Cables1, Gm12017, C5ar2, Zfp868, Dnai4

Study: GSE151638
